Set: BRD-K18861610_-666_HEPG2_6.0_h_10.0_um
Species: Homo sapiens
Database: Harmonizome dataset LINCS L1000 CMAP Signatures of Differentially Expressed Genes for Small Molecules
Set type: small molecule perturbation
Association: gene-small molecule associations by differential expression of gene following small molecule perturbation
Measurement: gene expression by L1000 assay

Increased expression (35):
- 1060P11.3
- AIM2 (absent in melanoma 2)
- ALOX5AP (arachidonate 5-lipoxygenase activating protein)
- APBB2 (amyloid beta precursor protein binding family B member 2)
- ASNS (asparagine synthetase (glutamine-hydrolyzing))
- BCHE (butyrylcholinesterase)
- BTG2 (BTG anti-proliferation factor 2)
- CADM1 (cell adhesion molecule 1)
- CASP10 (caspase 10)
- CCL4 (C-C motif chemokine ligand 4)
- CCL5 (C-C motif chemokine ligand 5)
- CCL8 (C-C motif chemokine ligand 8)
- CEACAM1 (CEA cell adhesion molecule 1)
- CHI3L1 (chitinase 3 like 1)
- CLDN3 (claudin 3)
- COL4A2 (collagen type IV alpha 2 chain)
- GATA3 (GATA binding protein 3)
- GRN (granulin precursor)
- GSTT1 (glutathione S-transferase theta 1)
- IDO1 (indoleamine 2,3-dioxygenase 1)
- ITGA4 (integrin subunit alpha 4)
- LOX (lysyl oxidase)
- MCL1 (MCL1 apoptosis regulator, BCL2 family member)
- NES (nestin)
- NR1H2 (nuclear receptor subfamily 1 group H member 2)
- OSBPL10 (oxysterol binding protein like 10)
- POSTN (periostin)
- PSMD2 (proteasome 26S subunit ubiquitin receptor, non-ATPase 2)
- RGCC (regulator of cell cycle)
- RTN1 (reticulon 1)
- SCN3A (sodium voltage-gated channel alpha subunit 3)
- TMSB15A (thymosin beta 15A)
- TNFSF10 (TNF superfamily member 10)
- TRDV3 (T cell receptor delta variable 3)
- ZFP36 (ZFP36 zinc finger CCCH-type)

Decreased expression (43):
TBC1D4 AKR1B1 EBP DKK1 CDH3 COL21A1 TCN1 IDI1 S100P FYN SPINK1 THBS4 LAMP5 PDGFC CYP1B1 FLRT2 IRS2 CPVL ATP6V0E1 ANXA1 TSPYL5 CYBA CXCL5 SORD CPS1
SLC39A8 PPP3CA MET HMGCS1 PTGDS TSPAN8 CLU AHCY ELF1 ATP6V0B SRC HMOX1 DHRS2 HOXC6 ERBB2 LEPR MPO BEX1
